Gene set: CPC009 PC3 6H-BRD-K78167523-10.0
Species: Homo sapiens
Database: Enrichr library LINCS L1000 Chem Pert
Set type: genes differentially expressed after treatment with a drug or compound
Resource: https://clue.io/

Down-regulated or lower (6):
- CAPN9 (calpain 9)
- CACNA1I (calcium voltage-gated channel subunit alpha1 I)
- PGAM1 (phosphoglycerate mutase 1)
- APBB2 (amyloid beta precursor protein binding family B member 2)
- FTSJ1 (FtsJ RNA 2'-O-methyltransferase 1)
- EHMT1 (euchromatic histone lysine methyltransferase 1)
